Gene set: CPC006 MCF7 24H-BRD-K53414658-10.0
Species: Homo sapiens
Database: Enrichr library LINCS L1000 Chem Pert
Set type: genes differentially expressed after treatment with a drug or compound
Resource: https://clue.io/

Up-regulated or higher (43):
ADH5 AK2 AKR1C1 AMACR APMAP APOBR ARHGAP26 ASCL1 ASRGL1 BHLHE40 CBLL1 CD47 CDC14B CHN2 CLN5 CTSE DDB2 DGCR6L ENPP1 FBXO24 HLA-DRA HTR3A MISP NHLRC2 NRSN2
NRTN NVL OR10J1 PNP PROS1 RAD50 TAF1A TMEM230 UBQLN2 ZNF287 ZNF783 ZNF787 ZNF79 ZNHIT2 ZNHIT3 ZNHIT6 ZSCAN12 ZYX

Down-regulated or lower (29):
- CES3 (carboxylesterase 3)
- CNIH1 (cornichon family member 1)
- EED (embryonic ectoderm development)
- DPF2 (double PHD fingers 2)
- EGFR (epidermal growth factor receptor)
- MYL9 (myosin light chain 9)
- ARL1 (ARF like GTPase 1)
- AMD1 (adenosylmethionine decarboxylase 1)
- ATP8B4 (ATPase phospholipid transporting 8B4 (putative))
- BABAM2 (BRISC and BRCA1 A complex member 2)
- GRK3 (G protein-coupled receptor kinase 3)
- DUSP3 (dual specificity phosphatase 3)
- ANO10 (anoctamin 10)
- ACTB (actin beta)
- GUCY1A2 (guanylate cyclase 1 soluble subunit alpha 2)
- FXYD3 (FXYD domain containing ion transport regulator 3)
- AHNAK (AHNAK nucleoprotein)
- TMEM109 (transmembrane protein 109)
- DPY19L2P2 (DPY19L2 pseudogene 2)
- ANKRD36BP2 (ankyrin repeat domain 36B pseudogene 2)
- ABCG1 (ATP binding cassette subfamily G member 1)
- GFI1B (growth factor independent 1B transcriptional repressor)
- CDC16 (cell division cycle 16)
- ATP6V1D (ATPase H+ transporting V1 subunit D)
- LDAH (lipid droplet associated hydrolase)
- DDR2 (discoidin domain receptor tyrosine kinase 2)
- FOLH1 (folate hydrolase 1)
- BCAR3 (BCAR3 adaptor protein, NSP family member)
- GABRG2 (gamma-aminobutyric acid type A receptor subunit gamma2)
